# GSE157585 ResistTrain Placebo Hs Muscle

Organism: Homo sapiens
Source: Enrichr library Diabetes Perturbations GEO 2022
Set type: genes differentially expressed in disease samples or models against controls
Resource: https://appyters.maayanlab.cloud/#/Gene_Expression_T2D_Signatures

Up-regulated or higher (172):
ACKR4, ACSL6, ACTN3, ADGRF4, AMY2A, ANGPT4, AOC2, APOB, APOC2, ASMT, ASPG, ATP1A4, B4GALNT3, BCL2L14, BCL2L2-PABPN1, BDNF, BEX1, BPIFA1, BPIFB1, BTC, BTN1A1, C6, CA9, CACNA1E, CALB2,
CALML6, CAPN8, CCDC192, CCR3, CD207, CDH22, CDKN2B, CELA2B, CEMP1, CFAP57, CFAP61, CFAP73, CGA, CGB3, CHST8, CNN1, CRHR2, CRIP3, CRYM, CTRL, CYP2C8, CYP4B1, CYP4Z1, DACT2, DMRT1,
DNAAF3, DNAH3, DNASE2B, EID3, ELF3, EML5, EPB41L4B, FABP7, FAM151A, FAM25G, FGF22, FLRT3, FOS, FRMD1, FXYD7, GABRA3, GAD2, GALNT9, GDA, GIMAP1-GIMAP5, GJA9, GNG13, GPR179, GRM1, GSTM1,
HLA-DQA2, HLA-DRB3, HMGA2, HOGA1, HPR, HSD11B1, HSFX2, HSPE1-MOB4, IFNW1, IGSF21, IL9R, IRX6, ITIH2, IZUMO4, KRT14, KRT6A, KRT81, KRTAP19-3, KRTAP5-9, LBP, LCN8, LILRB3, LRIT3, LRRC52, LRTM3,
MAOA, METTL21C, MSH4, MYH1, MYO16, MYOC, NGEF, NPTX1, NR4A1, NR4A3, NXNL1, OR13J1, OTUD1, PCDHGA11, PCDHGA3, PCK1, PHF21B, PLA2G10, PLA2G2A, PMFBP1, POU1F1, PPEF1, PPP1R1B, PPP1R1C, PRH1,
PROZ, PRSS1, PRSS50, PSCA, PSMA8, PXDNL, QRFPR, RBP4, RIMS4, RPA4, RPS10-NUDT3, RSPH10B, RTP3, SAA1, SAA2, SAA2-SAA4, SCX, SELE, SEMA3E, SERPINB3, SFTA2, SHISA3, SLC25A41, SLC26A9, SLC35F1,
SLC4A9, SLC5A1, SLC6A2, SLITRK3, SLPI, SMCO3, SPAG6, SPAM1, SYCE2, TAS2R19, TBC1D3L, TEX12, TGFBR3L, TLR9, TNFRSF12A, TNFRSF6B, UBQLNL, USH2A, VN1R2, VSX1, VWA3B, ZNF541

Down-regulated or lower (224):
ADAM12, ADAM18, ADAMTS14, ADAMTS2, ADCYAP1R1, ADGRA1, ADORA2B, AIF1, ANGPTL7, ANGPTL8, ANLN, ASPM, ASPN, BGN, BRDT, BUB1B, CALCB, CAPN6, CBX2, CCDC80, CCL21, CCL4, CCR5, CD1C, CD1E,
CD300C, CD40LG, CDC20, CDH20, CENPA, CENPE, CEP55, CERCAM, CFAP45, CFHR1, CLDN1, CLEC7A, CLEC9A, COL11A1, COL14A1, COL15A1, COL1A1, COL1A2, COL25A1, COL3A1, COL4A1, COL4A2, COL5A1, COL5A2, COL6A6,
CPA4, CPNE5, CPXM1, CRISPLD1, CSTA, CTHRC1, CXCL9, CYP7B1, DDX3Y, DGKB, DRD5, DTL, DYRK3, E2F7, ECM2, EDNRB, EFNB3, EIF1AY, ELFN2, EMILIN3, ESM1, ETV4, EVA1A, EXOC3L1, F2R,
FAM180B, FAM181A, FAM24B, FBXO39, FCER1A, FGL2, FLT3, FMO1, FNDC1, FOXD1, FRZB, FSCN1, GATA1, GJA1, GRAP2, HEPH, HOXB8, HTR7, ID2, IGF2, IGFN1, IL34, IL7R, IQGAP3, JAML,
KANK4, KAZALD1, KCNE5, KCNQ3, KDM5D, KIF15, KIF20A, KIT, LAMA4, LAMB1, LGALS2, LILRA1, LOX, LOXHD1, LOXL2, LPAR4, LPAR5, LRRC18, LRRC4C, LRRC56, LUM, LY6H, LYZ, MEST, MKI67,
MMP14, MMP2, MMP9, MS4A14, MSMP, MXRA5, MYBPH, MYCL, MYL10, MYO1B, NETO2, NGFR, NID1, NID2, NLGN4Y, NMRK2, NRK, NRP2, NTN3, NYAP1, OCA2, OGN, OIT3, OLFML2B, OMD,
OR2A7, PABPC4L, PBK, PCDH17, PCYT1B, PITPNM1, PLD4, PLD5, PLP1, PLPPR4, PLPPR5, PMAIP1, PPM1E, PRND, PRR5L, PRSS12, PRUNE2, PURG, PXDN, RASSF2, RGS1, RGS18, RNASE6, RNF152, RNF43,
RPS4Y1, RUMY3, SAMD11, SAMSN1, SCN5A, SELL, SEMA5B, SERPINA1, SEZ6L2, SFRP2, SFRP4, SHISA7, SLC16A3, SLC9C1, SLCO1C1, SNCAIP, SOX4, SPARC, SPTA1, STOX1, SYCP2L, TAGLN3, TBC1D3, TBC1D3D, TCP11,
TG, THBS4, THSD7B, THY1, TMEFF2, TMEM163, TMEM63C, TMEM70, TMSB15A, TNF, TNFRSF4, TNN, TOP2A, TROAP, UNC5A, USP9Y, UTY, VMO1, WFDC9, YPEL4, ZACN, ZC2HC1B, ZFY, ZNF488

Study: GSE157585
